Organism: Homo sapiens
Source: Harmonizome dataset Tahoe Therapeutics Tahoe 100M Perturbation Atlas
Set type: drug perturbation
Association: gene-drug perturbation associations by differential expression of gene following drug perturbation
Measurement: gene expression by RNA-seq

Increased expression (100):
- ZC3HAV1 (zinc finger CCCH-type containing, antiviral 1)
- ELL2 (elongation factor for RNA polymerase II 2)
- ZNF292 (zinc finger protein 292)
- DLG1 (discs large MAGUK scaffold protein 1)
- NAMPT (nicotinamide phosphoribosyltransferase)
- SPAG9 (sperm associated antigen 9)
- OGA (O-GlcNAcase)
- FAM13A (family with sequence similarity 13 member A)
- MATR3 (matrin 3)
- CTNNB1 (catenin beta 1)
- TOP2A (DNA topoisomerase II alpha)
- EIF1 (eukaryotic translation initiation factor 1)
- HIF1A (hypoxia inducible factor 1 subunit alpha)
- TXNIP (thioredoxin interacting protein)
- RPS6 (ribosomal protein S6)
- PABPC1 (poly(A) binding protein cytoplasmic 1)
- PTMA (prothymosin alpha)
- SLTM (SAFB like transcription modulator)
- CD44 (CD44 molecule (IN blood group))
- LMO7 (LIM domain 7)
- DYRK1A (dual specificity tyrosine phosphorylation regulated kinase 1A)
- ERO1A (endoplasmic reticulum oxidoreductase 1 alpha)
- ANXA2 (annexin A2)
- MLLT3 (MLLT3 super elongation complex subunit)
- ZMYM2 (zinc finger MYM-type containing 2)
- FNDC3A (fibronectin type III domain containing 3A)
- GAPDH (glyceraldehyde-3-phosphate dehydrogenase)
- PPP2R2A (protein phosphatase 2 regulatory subunit Balpha)
- UGCG (UDP-glucose ceramide glucosyltransferase)
- ARL6IP1 (ARL6 interacting reticulophagy regulator 1)
- ANLN (anillin, actin binding protein)
- NAP1L1 (nucleosome assembly protein 1 like 1)
- TRIO (trio Rho guanine nucleotide exchange factor)
- SUCO (SUN domain containing ossification factor)
- RYBP (RING1 and YY1 binding protein)
- ARID4B (AT-rich interaction domain 4B)
- SP100 (SP100 nuclear body protein)
- ATP13A3 (ATPase 13A3)
- RBM39 (RNA binding motif protein 39)
- MYH9 (myosin heavy chain 9)
- HNRNPA2B1 (heterogeneous nuclear ribonucleoprotein A2/B1)
- FXR1 (FMR1 autosomal homolog 1)
- PPP1CB (protein phosphatase 1 catalytic subunit beta)
- RARS1 (arginyl-tRNA synthetase 1)
- TPR (translocated promoter region, nuclear basket protein)
- FTL (ferritin light chain)
- MAP4K3 (mitogen-activated protein kinase kinase kinase kinase 3)
- B4GALT5 (beta-1,4-galactosyltransferase 5)
- GOLGA4 (golgin A4)
- RPL23 (ribosomal protein L23)
- SLC2A3 (solute carrier family 2 member 3)
- FHIP1A (FHF complex subunit HOOK interacting protein 1A)
- RNF19A (ring finger protein 19A, RBR E3 ubiquitin protein ligase)
- ABLIM1 (actin binding LIM protein 1)
- ABI1 (abl interactor 1)
- HNRNPU (heterogeneous nuclear ribonucleoprotein U)
- MARCHF6 (membrane associated ring-CH-type finger 6)
- TTC28 (tetratricopeptide repeat domain 28)
- EML4 (EMAP like 4)
- PTBP2 (polypyrimidine tract binding protein 2)
- RPS3 (ribosomal protein S3)
- RPL35A (ribosomal protein L35a)
- UBR5 (ubiquitin protein ligase E3 component n-recognin 5)
- DIP2B (DIP2 acetate--CoA ligase B (putative))
- GBP2 (guanylate binding protein 2)
- INSIG1 (insulin induced gene 1)
- FMNL2 (formin like 2)
- RANBP2 (RAN binding protein 2)
- TAF1D (TATA-box binding protein associated factor, RNA polymerase I subunit D)
- RAD23B (RAD23 nucleotide excision repair protein B)
- FUBP1 (far upstream element binding protein 1)
- SEPTIN10 (septin 10)
- RAB8B (RAB8B, member RAS oncogene family)
- ASXL1 (ASXL transcriptional regulator 1)
- FAM162A (family with sequence similarity 162 member A)
- GPRC5A (G protein-coupled receptor class C group 5 member A)
- CCDC88A (coiled-coil and HOOK domain protein 88A)
- ARPP19 (cAMP regulated phosphoprotein 19)
- NOP58 (NOP58 ribonucleoprotein)
- RBPJ (recombination signal binding protein for immunoglobulin kappa J region)
- CNOT4 (CCR4-NOT transcription complex subunit 4)
- ACO2 (aconitase 2)
- TJP1 (tight junction protein 1)
- CKAP5 (cytoskeleton associated protein 5)
- CALM2 (calmodulin 2)
- PRPF18 (pre-mRNA processing factor 18)
- RPL17-C18orf32 (RPL17-C18orf32 readthrough)
- RPL9 (ribosomal protein L9)
- TMED2 (transmembrane p24 trafficking protein 2)
- RPL7 (ribosomal protein L7)
- SKIC3 (SKI3 subunit of superkiller complex)
- EIF3E (eukaryotic translation initiation factor 3 subunit E)
- RAB3GAP1 (RAB3 GTPase activating protein catalytic subunit 1)
- WASF2 (WASP family member 2)
- ADAM9 (ADAM metallopeptidase domain 9)
- ACSL3 (acyl-CoA synthetase long chain family member 3)
- HNRNPA1 (heterogeneous nuclear ribonucleoprotein A1)
- TUBB (tubulin beta class I)
- NIPBL (NIPBL cohesin loading factor)
- PRRC2C (proline rich coiled-coil 2C)

Decreased expression (100):
COL6A3, IGFBP3, CXCL8, TGFBI, CDH13, EGFR, SPARC, HSP90B1, MAP1B, HSPA5, COL5A1, PSD3, F3, COL6A1, TIMP3, COL1A2, NDRG1, TFPI, PHLDA1, B2M, HYCC1, LOXL2, VEGFC, CALD1, VEGFA,
SERPINE1, ITGA3, AP3B1, HLA-B, FTH1, LIMS1, EXT1, NRXN3, PDIA6, PRSS23, LDHA, TMEM158, HLA-C, POTEF, TNS3, COL6A2, ROBO1, EXOC4, AKAP9, P4HB, MAML2, CLINT1, CDK6, AGAP1, CDK13,
GLIS3, PRKCA, KAZN, SEC24D, GNB1, STC1, NAV1, MARCKS, KMT2C, FLNA, PTPN12, DPYD, SEMA3A, LPP, TBC1D5, CALU, C1D, MT2A, IL6ST, INHBA, GFPT1, RASAL2, HSPA9, SMYD3, ASCC3,
MAP4, TMF1, PLOD1, RAPGEF2, KRIT1, ZSWIM6, PGM3, SEMA5A, IL6, TANC2, MYO10, HMGA2, NABP1, IARS1, PDXDC1, AHNAK, AFF3, EFNA5, AKT3, LOX, NCOR2, MYOF, COL1A1, BSG, SLC41A2

Set: Acetazolamide_SW 1088
Acetazolamide perturbation in SW 1088 cell line (Tahoe Therapeutics)
